Bortezomib_Hs 766T
Homo sapiens, Harmonizome dataset Tahoe Therapeutics Tahoe 100M Perturbation Atlas

Bortezomib perturbation in Hs 766T cell line (Tahoe Therapeutics)

Set type: drug perturbation
Association: gene-drug perturbation associations by differential expression of gene following drug perturbation
Measurement: gene expression by RNA-seq

Increased expression (100):
HSP90AA1, HSPH1, HSP90AB1, HSPA1A, KRT6A, HSPD1, HSPA8, UBC, SQSTM1, DNAJB1, GRB10, FTH1, HSPA1B, BAG3, HSPA9, STIP1, KIF1B, ECPAS, EEF2, TXNRD1, ST13, FAM219A, TRIO, EXT1, DNAJA1,
EEF1A1, PSMD14, UBR3, PTGES3, LRP1B, UBQLN1, GCNT2, YWHAG, SMG1, FXR1, PSMD1, TNKS, IARS1, SNX29, HNRNPA2B1, SCD, RPL3, SUGT1, VCP, PPP1R15A, ABHD3, TKT, CHCHD3, UBR4, PSMA7,
HUWE1, HSPA4, HSD17B12, GBE1, RAD23B, SLC7A11, APLP2, CAMK2G, WNK1, SKP1, HIBCH, MGAT5, TCP1, DYNC1H1, SPTAN1, KRT17, ELOVL5, WAPL, ANXA1, ATP2C1, DNAJB6, CCT6A, ARIH1, TFDP2, SOD1,
YBX1, TXNL1, PSMD2, LARP4, GAPDH, PAPOLA, ASPH, AKAP12, RPL37, ASAP1, GOLGB1, UBE2E2, IFRD1, SFTPA2, MACF1, CCT5, RPS25, CCT3, ATP9A, PTGR1, NPM1, CSPP1, RTN3, GSR, ICE1

Decreased expression (100):
- CD55 (CD55 molecule (Cromer blood group))
- TIMP3 (TIMP metallopeptidase inhibitor 3)
- IL1RAPL1 (interleukin 1 receptor accessory protein like 1)
- DPYD (dihydropyrimidine dehydrogenase)
- ITGA6 (integrin subunit alpha 6)
- FLNB (filamin B)
- NDRG1 (N-myc downstream regulated 1)
- LMO7 (LIM domain 7)
- SULF1 (sulfatase 1)
- CAV1 (caveolin 1)
- PALM2AKAP2 (PALM2 and AKAP2 fusion)
- MEF2A (myocyte enhancer factor 2A)
- DDX60L (DExD/H-box 60 like)
- PSD3 (pleckstrin and Sec7 domain containing 3)
- PDE4D (phosphodiesterase 4D)
- PHLDB2 (pleckstrin homology like domain family B member 2)
- AHNAK (AHNAK nucleoprotein)
- CD44 (CD44 molecule (IN blood group))
- PDLIM5 (PDZ and LIM domain 5)
- MECOM (MDS1 and EVI1 complex locus)
- POTEF (POTE ankyrin domain family member F)
- ANXA2 (annexin A2)
- TMSB4X (thymosin beta 4 X-linked)
- BCL2L1 (BCL2 like 1)
- BCAR3 (BCAR3 adaptor protein, NSP family member)
- DOCK5 (dedicator of cytokinesis 5)
- NEK7 (NIMA related kinase 7)
- BLCAP (BLCAP apoptosis inducing factor)
- HSPG2 (heparan sulfate proteoglycan 2)
- STC1 (stanniocalcin 1)
- TMSB10 (thymosin beta 10)
- ADAMTS6 (ADAM metallopeptidase with thrombospondin type 1 motif 6)
- ITGBL1 (integrin subunit beta like 1)
- HERC4 (HECT and RLD domain containing E3 ubiquitin protein ligase 4)
- PGK1 (phosphoglycerate kinase 1)
- PLS3 (plastin 3)
- RIN2 (Ras and Rab interactor 2)
- H1-0 (H1.0 linker histone)
- ITGA3 (integrin subunit alpha 3)
- PODXL (podocalyxin like)
- PTMA (prothymosin alpha)
- MTSS1 (MTSS I-BAR domain containing 1)
- LMNA (lamin A/C)
- PRSS23 (serine protease 23)
- EPB41L1 (erythrocyte membrane protein band 4.1 like 1)
- FOXO1 (forkhead box O1)
- MYOF (myoferlin)
- MBNL1 (muscleblind like splicing regulator 1)
- RBM39 (RNA binding motif protein 39)
- COL17A1 (collagen type XVII alpha 1 chain)
- FUT8 (fucosyltransferase 8)
- CDH11 (cadherin 11)
- LAMC2 (laminin subunit gamma 2)
- RAD51B (RAD51 paralog B)
- ZEB1 (zinc finger E-box binding homeobox 1)
- PRELID2 (PRELI domain containing 2)
- ITGA2 (integrin subunit alpha 2)
- HIVEP3 (HIVEP zinc finger 3)
- LRRFIP1 (LRR binding FLII interacting protein 1)
- SLCO1B3 (solute carrier organic anion transporter family member 1B3)
- TXNIP (thioredoxin interacting protein)
- VCL (vinculin)
- PICALM (phosphatidylinositol binding clathrin assembly protein)
- ZMYND8 (zinc finger MYND-type containing 8)
- ABI3BP (ABI family member 3 binding protein)
- SMYD3 (SET and MYND domain containing 3)
- HMGA2 (high mobility group AT-hook 2)
- ARHGAP29 (Rho GTPase activating protein 29)
- ENO1 (enolase 1)
- DDAH1 (dimethylarginine dimethylaminohydrolase 1)
- CD9 (CD9 molecule)
- RABGAP1L (RAB GTPase activating protein 1 like)
- SLC35F3 (solute carrier family 35 member F3)
- ANO1 (anoctamin 1)
- NUCKS1 (nuclear casein kinase and cyclin dependent kinase substrate 1)
- ITCH (itchy E3 ubiquitin protein ligase)
- WASF2 (WASP family member 2)
- IFI16 (interferon gamma inducible protein 16)
- UTRN (utrophin)
- TSC22D1 (TSC22 domain family member 1)
- GNAS (GNAS complex locus)
- RPS21 (ribosomal protein S21)
- DPYSL2 (dihydropyrimidinase like 2)
- PALLD (palladin, cytoskeletal associated protein)
- IGF2 (insulin like growth factor 2)
- OXR1 (oxidation resistance 1)
- SAMD9 (sterile alpha motif domain containing 9)
- IFI6 (interferon alpha inducible protein 6)
- KMT2E (lysine methyltransferase 2E (inactive))
- LUZP1 (leucine zipper protein 1)
- HSD17B2 (hydroxysteroid 17-beta dehydrogenase 2)
- C4BPB (complement component 4 binding protein beta)
- STAT1 (signal transducer and activator of transcription 1)
- ACTN4 (actinin alpha 4)
- OSMR (oncostatin M receptor)
- ITSN1 (intersectin 1)
- CALU (calumenin)
- THSD4 (thrombospondin type 1 domain containing 4)
- RICTOR (RPTOR independent companion of MTOR complex 2)
- SLC38A2 (solute carrier family 38 member 2)
